# LJP008 A549 24H-mocetinostat-0.04

Organism: Homo sapiens
Source: Enrichr library LINCS L1000 Chem Pert
Set type: genes differentially expressed after treatment with a drug or compound
Resource: https://clue.io/

Up-regulated or higher (14):
HILPDA, PLAT, POLG2, ITM2C, SERPINE1, SRGN, STEAP1, PLIN2, CD55, SCD, CCL2, HMOX1, PXDN, AKAP12

Down-regulated or lower (2):
GNAS, PCDH9
